Ketotifen
Homo sapiens, Enrichr library LINCS L1000 Chem Pert Consensus Sigs

Set type: genes differentially expressed after treatment with a drug or compound
Resource: https://maayanlab.cloud/sigcom-lincs/#/Download

Up-regulated or higher (246):
SPINK2, NPY1R, CTTN, SHOC2, CA12, MAT2A, TUBB2A, MARCKS, TMT1A, SIRT3, GALNT6, GLUL, ATAD2, AK4, STK39, IFRD2, MCF2L, PEG10, PIK3C2B, PTDSS1, LRIG1, CRIP1, CDC20, CARMIL1, SMAD1,
TIMM9, TCN1, MYBL2, NNMT, MTUS1, RAB38, CD74, NOLC1, AKAP1, ADRA2A, NPY, CXCL2, F2R, MMP9, ITPRID2, NUP93, DCTPP1, RPS26, EIF5A, LIG1, CCNF, SPRR1A, TSPYL5, APOD, KHDRBS3,
THBS4, PITX1, RRM2, CHL1, KDM5D, TPD52, MATN2, SELENOP, SCUBE2, FABP5, CEACAM5, RPA3, MAB21L2, PRKDC, TNC, CEP170, LMO2, TMEM45A, RAC2, HOPX, CPE, A2M, NME4, CKS2, POLE2,
CXCL1, BATF3, HMGCS1, PPP1R3C, ARHGAP29, TFCP2L1, C1S, CDKN3, LSM5, MGLL, RASGRP3, SOSTDC1, SLC2A10, SPINK5, COL15A1, PLK1, ASRGL1, ALCAM, SCEL, UBE2C, HPRT1, TBL1XR1, ITGB1BP1, PCM1, CENPU,
TFPI, SFRP1, CADM1, GAS1, SCGB1D2, GREM1, NMI, EPHA3, HMGB2, ABCC4, HELLS, ZNF587, CCL19, TPBG, ASPH, NFIB, S100P, SPRR3, ALDOA, SYBU, ANO1, PDZK1, GPC3, TNFSF10, THBD,
MALL, IMPA2, MTCL1, LPP, RCN1, UGT2B28, FYN, HEY1, LUM, AGT, MAPK13, TYMS, PLEKHF2, PLPBP, CD93, LTBP1, SYNGR2, SERPINF1, YWHAE, ENPP2, SERPINB3, FZD6, MFAP5, KCTD12, SRM,
IL6ST, CHN1, SRPX, ELOVL2, CDCA4, RPS4Y1, SLC43A3, TSPAN8, GUCY1A1, RGS5, STXBP2, TFF3, LPAR1, MT1E, HHEX, ELK3, MGP, PCDH17, BMP4, LTF, PRKD3, OSMR, TSPAN13, AGR2, F13A1,
CLU, MYLK, POLR2I, DNAJB1, TRIM14, DPT, HSPA2, MT1G, POSTN, MT1X, BEX4, TMEM176B, SPARCL1, SORD, SPRR1B, S100B, EIF4G1, ADM, CA2, NR2F2, AQP1, PMEL, MT1F, MMP3, IRX5,
GTSE1, WWTR1, DIO2, AHNAK2, MOXD1, UCP2, HAT1, RFWD3, GMDS, MXRA5, LAMP3, FAM162A, TYRP1, GATM, ZBTB20, NUSAP1, HLA-DRA, NDFIP1, TACSTD2, CTNNAL1, PTER, ZNF91, ANK2, LYZ, MT1H,
AQP3, FBXO11, EIF1AY, IGFBP5, CXCL14, SPRR2B, PCLAF, MT1HL1, SGCE, INSR, CCL21, HSPD1, HOXB6, ZNF586, MT1M, DTL, CCNE2, THOC7, RRM1, IDE, GOLM1

Down-regulated or lower (242):
MYOF, MARCO, APOBEC3G, MYO1F, CD38, ADAMTS5, STK38, CAPN1, BIRC7, CES1, PRKCI, NCALD, ALDH3A2, STC2, DNAJB2, HLA-DQA1, BPGM, SNAI2, ACOT13, CHAC1, GNAS, SLC14A1, ABHD4, HEPH, GSDMB,
TNFAIP2, RXRA, MPPED2, RCBTB2, C3AR1, NR2F6, SLC23A2, PRTN3, ATM, GRN, GADD45A, NOTCH1, MEF2C, STAR, MTMR14, S100A8, ITGAM, MICAL1, KRT16, FOS, LPAR6, INHBA, JUP, ERBB4, SPOCK2,
NUDT15, SLAMF7, LDOC1, ATF4, OPN3, ABCG2, CTSS, ZSWIM8, KRT81, TCTA, MRPS16, UFC1, IKZF1, MINK1, SUPV3L1, PIEZO1, PDE4D, SPANXC, EXT1, EIF1, INPP4A, ABCA2, C5AR1, DPEP3, JAK2,
GOLGA8H, ACADVL, PGGHG, AZU1, S100A12, PLCB3, FBXL12, CYP1B1, CASP10, GATA6, GPR183, MUC16, NBPF10, AMIGO2, RAB9A, NEDD9, LGR5, KRT14, TLR4, DDAH1, ATP6V1E1, STK38L, PFKL, CCR2, SLPI,
LCP2, SPG7, CTH, KLHL20, PCMTD2, TCEAL2, PLSCR3, CDKN1A, ALDH3B1, HIC2, SIGLEC1, PALM, GZMA, TXNIP, CD8A, GZMH, SHISAL1, PLAAT3, SUSD4, NLRP3, C1GALT1, HIVEP1, TNFRSF21, ASNS, CCR5,
NKG7, LCN2, PARP8, FXYD6, TP53I3, PPIB, SMAD7, FBXO2, COL5A2, SAMHD1, CLEC2B, USP18, LILRA4, IFI44, WLS, SH3YL1, GOLIM4, GSTT1, RP2, TMEM184B, HMG20B, CSGALNACT1, XYLT1, ZEB2, LILRB4,
C2CD5, DUSP10, ERAP2, CDK8, ALOX5AP, HSPA13, CCR1, SCPEP1, ABCF1, OLFM4, VEGFA, CCL5, MID1, MYRF, PLXND1, WDR44, DGKZ, PIM1, GABRP, CDR2L, PAGE4, IL2RB, CYP4B1, BTN3A1, IFI44L,
SFRP4, NDUFA10, EGFL6, ASS1, GPR65, APOE, NAP1L3, ARAP1, CYBB, STAT4, HEXA, RELB, ARHGEF9, LAIR1, MORF4L2, KLF9, DHRS1, HP, JUNB, PRUNE2, SLC25A14, SHB, TKTL1, KLRK1, SLC38A2,
GALC, FEZ1, USP25, OPTN, DOCK10, JAG1, NFATC3, TLR7, BIN2, OLR1, ITGAL, ENC1, RTN1, SSX1, HNMT, KIAA0513, BLVRB, IRS2, ATP11B, CLDN4, COL18A1, CDH1, AKAP7, MICAL2, CLDN3,
VGLL4, CHST2, ADRA2C, KRT7, REXO2, GABARAPL1, SRPK2, TAX1BP3, SERINC5, PLD3, IDH1, FOSL2, RIN2, FTH1, ITGB7, CDC42EP3, VNN1
